Gene set: ST-4049616
Species: Homo sapiens
Database: Enrichr library LINCS L1000 Chem Pert Consensus Sigs
Set type: genes differentially expressed after treatment with a drug or compound
Resource: https://maayanlab.cloud/sigcom-lincs/#/Download

Up-regulated or higher (245):
ABCC10 ABCF1 ADM AHNAK2 AKR7A2 ALOX5AP ANGPTL4 AP1S2 AREG ARL6IP5 ASXL2 ATP6V0E2 BAD BCL11B BIRC5 BLM BNIP3 BYSL C3 CA12 CADM1 CAMK2N1 CAMKK2 CASC3 CCN3
CCNB1 CCR2 CD14 CD1B CD1C CD1E CD27 CD59 CDC20 CDC45 CDH6 CDK14 CDK2 CH25H CHGB CKAP4 CKB CLEC4A CLEC5A CLEC7A COG7 COLEC12 CRELD2 CRK CROT
CSRP1 CTNND1 CTPS1 CXCL13 CXCL14 CYBC1 CYTIP DEGS1 DGCR2 DIPK1A DLD DNPH1 DST EEF1E1 EFEMP1 EFNB2 EGR1 EGR2 EGR3 EIF1AX ELP1 EML3 ENC1 ENO2 EXOSC4
F13A1 FBXO11 FCER1A FCGR2B FOXG1 FOXO1 FYB1 G3BP1 GADD45G GALNT1 GBP1 GBP2 GINS1 GINS2 GNG10 GNG11 GPR37 GPR65 GTPBP8 HCK HEBP1 HOPX HPGDS IFI6 IGFBP5
INHBB IPCEF1 IQCE ITFG1 ITGAE ITGB1BP1 ITK KHSRP KIF20A KRT7 LAMA4 LAP3 LARS2 LIMA1 LSM7 LTF LYRM4 MAF MAN1C1 MAN2B1 MAPKAPK2 MAPKAPK3 MARCKS MCOLN1 MEA1
MED24 MMD MMP12 MMP7 MMP9 MPHOSPH8 MRPL15 MRPL17 MRPS12 MRPS2 MRTFB MRTO4 MSL1 MTERF3 MYBL1 NCAPG NCOR2 NDRG3 NDUFAB1 NELL2 NETO2 NMT2 NNMT NOP16 NPTX1
NPY NT5DC2 NTRK2 NVL P2RX5 PAEP PALLD PAX5 PBK PCSK1 PGAM1 PIN1 PKM PLGRKT PLSCR3 PLTP POLR1E POSTN PPBP PPP1R1A PRDX2 PRDX4 PRKACB PRSS21 PSMB5
PSMD3 PTGER3 PUDP PUS7 RAB2A RAB40B RACGAP1 RANBP1 RANBP6 RGS13 RRM1 RRM2 RRP8 RRS1 RTN1 SACM1L SCG2 SCO2 SDC4 SDHC SEMA3C SERPINB6 SERPING1 SEZ6L2 SFRP1
SIDT2 SLC25A11 SLC2A5 SLC39A14 SMC1A SNTB2 SOD2 SPOCK1 SRI SRM STAP1 STX1A TAX1BP3 TCN1 TGFBI TGM2 TIMM13 TIMM9 TK1 TMEM158 TMEM168 TMEM176B TMEM45A TMEM59 TNFRSF17
TREM1 TRIB2 TUBB2A TXNDC9 UBE2C UBQLN2 UMPS VEGFA VKORC1 VPS45 VWA5A WDR7 XPA YTHDF1 ZBTB16 ZEB1 ZFP36L2 ZNF318 ZNF593 ZNF764

Down-regulated or lower (246):
RCAN2, PDZRN3, ENPP4, TENT5A, ADIRF, PEG3, AKR1B10, KLK11, FBXL12, PNISR, SCYL2, UCP2, GOT1, CYP1A1, SRP14, TPD52L1, KRT13, CTAGE9, CHST15, OSBPL9, SAT1, GATM, CHST11, FXR1, SCPEP1,
CX3CR1, CALCOCO2, FGF13, SOD1, MYO1B, ATF3, GDPD3, BTG1, JADE3, MKNK2, DUSP5, ATP6V1C1, HMOX1, WNK1, HMGB2, TMBIM6, SERPINA1, PLAAT3, TARP, STK26, CPT1A, SORBS2, KRT18, PPP2R5E, LEPR,
MAOB, FZD10, DOK5, AOX1, PRDX1, TSPAN8, MAMLD1, HMGCS1, AEBP1, TMOD3, EZR, SQLE, CDKN1A, SPRR3, PROM1, DDX3Y, CBS, HACD3, CTSZ, RPS4Y1, GNAI1, PCK2, AZGP1, ACAT2, VLDLR,
PELI1, PTPRE, RNF11, OPHN1, ZFPM2, CDH1, PDGFRA, SERPINA3, CTH, TM4SF1, ENPP1, DEFA5, FAM117A, RAD9A, YAP1, HSP90AA1, SLC27A6, ARG2, BMP6, ALDH1A1, SOX13, CRISP3, CAST, PAPSS2, PLAC8,
SLC20A1, TCP1, GCH1, ESR1, ERG, MOSPD1, SERINC5, PON3, RBP1, PLS1, OGT, INAVA, KLF2, ADA2, LGALS3, EMP2, DHRS2, STK10, MYH11, SUSD4, ARL4A, HIP1, TSPAN7, GOLGA8H, PKP2,
SLC38A1, S100A10, FGFR3, TXNRD1, NPTX2, COL9A2, CBX1, SCUBE2, DACT1, ZIC1, QPRT, MAP1LC3B, ZBTB18, CRIP1, PSMD2, USP13, DKK1, MFAP3L, NPC1, SERHL2, ABCG2, ANKRD6, ADGRG6, LCN2, CD200,
PBX3, TMEM47, XBP1, ZNF423, TBC1D9, LIMCH1, KRT19, CLU, FOLR1, STX3, AKR1C2, WIF1, PLA1A, SCD5, TERF2IP, PTBP2, SLC7A11, PPP1R13B, HPGD, LRP5, TTC39A, PLAT, IARS2, ANK3, SUPV3L1,
RHOBTB1, SPTLC2, C2CD5, EPHX1, HMGN3, WIPI1, INHBE, SCARB2, PDIA3, CYP4B1, ISYNA1, IER5, CFD, SRC, ANXA2, VIM, COL11A1, TPD52, SERPINA6, PTPN3, COLEC11, ERG28, EIF1AY, AKR1C3, HSPB8,
SPINT2, IFI27, ACSL3, SLC16A4, HBB, USP11, AGR2, SERPINA5, DVL3, DHCR24, PPM1H, MPZL2, PRNP, MYO5C, KRT23, SCGB2A1, SLC35A3, POLR2I, MNAT1, CACNA2D2, HERPUD1, NBPF10, BCAT1, ABCC5, REC8,
KRAS, KDM5D, DDIT4, SLC16A6, ANXA1, CES3, NR4A2, CP, SCD, GPM6A, CALCRL, ANKRD11, SRSF11, PDGFD, UGT2B28, PCCA, RYR1, ATP1A2, ZFP36, PDZD2, FILIP1L
